BRD-K12867552_THM-I-94_HA1E_6.0_h_10.0_um
Homo sapiens, Harmonizome dataset LINCS L1000 CMAP Signatures of Differentially Expressed Genes for Small Molecules

Set type: small molecule perturbation
Association: gene-small molecule associations by differential expression of gene following small molecule perturbation
Measurement: gene expression by L1000 assay

Increased expression (196):
1060P11.3, ABHD3, ABLIM1, ACOT7, ACTA2, ADARB1, ADCY9, ADRB2, AGT, ALAS1, ALOX5, ALOX5AP, ANKRD46, AQP3, ARHGAP29, ARHGEF18, ARHGEF3, ASMTL, ASS1, BAMBI, BBLN, BCL11B, BSG, C14orf132, C3,
CA2, CALCOCO2, CALM1, CAMK2N1, CASP7, CCNG2, CD3D, CD55, CDA, CDH1, CDKN1A, CDKN1C, CHI3L1, CHI3L2, CITED2, CKB, CLCA1, COBL, CORO1A, CPD, CTR9, CXADR, CYB5R1, DHCR7, DNAJB1,
DSTN, DYRK3, EFNB2, ELOVL5, EPAS1, EPHX1, ERBB3, FAM117A, FDFT1, FKBP1B, FYN, G6PD, GAL, GALNT3, GCH1, GDPD5, GJA1, GLRX, GMCL1, GOLGA7, GPD1L, GPX3, GRK5, GRN, GSN,
H1-2, HEBP1, HECA, HOOK2, HPCAL1, HSD11B1, HSD17B2, HSPA1A, IDI1, IFI30, IFI6, IL17RB, IL32, IMPA2, INSIG1, INSR, ITM2A, JAG1, KAZN, KCTD5, KIAA0513, LEF1, LHFPL6, LIPA, LPIN1,
LRRN3, LTA4H, MAB21L2, MAN2A1, MAOA, MAOB, MGST3, MPC1, MSMO1, MTUS1, MXRA7, MYB, NCOA3, NEBL, NELL2, NFIL3, NHERF1, NPC1, OLFM1, OLFM4, OPN3, PAPSS1, PBXIP1, PLA2G15, PLA2G2A,
PLEKHB1, PMAIP1, PNP, POLB, PRKAR2B, PRKCZ, PRSS2, PRSS3, PTGDS, PTPN1, RAB11FIP1, RAB29, RAB31, RAD9A, RAP1GAP, RBP1, RETSAT, RGS10, RGS16, RGS2, RHOB, RIMS3, ROGDI, RPS4Y1, RPS6KA1,
RPS6KA2, RRP1B, RUBCNL, S100A14, S100A8, SAT1, SCD, SCPEP1, SELENOW, SEPTIN6, SERPINE2, SERPINI1, SH3YL1, SLC1A1, SLC24A3, SLC26A2, SLC38A1, SLC46A3, SORBS1, SPP1, SPTAN1, SPTSSA, SRD5A1, SSBP2, STAT1,
STXBP1, TIAM1, TIMP3, TKTL1, TM7SF2, TMEM131L, TMEM158, TOB1, TPD52L1, TRIB2, TRPM4, TSPAN13, TSPAN7, TST, TUBB2B, VIPR1, VWA5A, WFS1, YES1, ZFP36, ZNF331

Decreased expression (130):
- ABL1 (ABL proto-oncogene 1, non-receptor tyrosine kinase)
- ADAM12 (ADAM metallopeptidase domain 12)
- AK4 (adenylate kinase 4)
- AKAP8 (A-kinase anchoring protein 8)
- ALCAM (activated leukocyte cell adhesion molecule)
- ALDH3A1 (aldehyde dehydrogenase 3 family member A1)
- AMIGO2 (adhesion molecule with Ig like domain 2)
- AMOTL2 (angiomotin like 2)
- ANP32B (acidic nuclear phosphoprotein 32 family member B)
- ATF1 (activating transcription factor 1)
- ATF5 (activating transcription factor 5)
- BEX1 (brain expressed X-linked 1)
- BHLHE41 (basic helix-loop-helix family member e41)
- C6orf62 (chromosome 6 open reading frame 62)
- CALB1 (calbindin 1)
- CBFB (core-binding factor subunit beta)
- CBR3 (carbonyl reductase 3)
- CCNA2 (cyclin A2)
- CCNB2 (cyclin B2)
- CCNE2 (cyclin E2)
- CD58 (CD58 molecule)
- CDH2 (cadherin 2)
- CDKN1B (cyclin dependent kinase inhibitor 1B)
- COL5A2 (collagen type V alpha 2 chain)
- CXCL14 (C-X-C motif chemokine ligand 14)
- DCBLD2 (discoidin, CUB and LCCL domain containing 2)
- DDX39A (DExD-box helicase 39A)
- DEK (DEK proto-oncogene)
- DKK1 (dickkopf Wnt signaling pathway inhibitor 1)
- DRAM1 (DNA damage regulated autophagy modulator 1)
- DST (dystonin)
- DUT (deoxyuridine triphosphatase)
- ECPAS (Ecm29 proteasome adaptor and scaffold)
- EDN1 (endothelin 1)
- EGF (epidermal growth factor)
- EGFR (epidermal growth factor receptor)
- EMG1 (EMG1 N1-specific pseudouridine methyltransferase)
- EMP3 (epithelial membrane protein 3 (MAM blood group))
- EREG (epiregulin)
- FARP1 (FERM, ARH/RhoGEF and pleckstrin domain protein 1)
- FBXL12 (F-box and leucine rich repeat protein 12)
- FHL2 (four and a half LIM domains 2)
- FOSL1 (FOS like 1, AP-1 transcription factor subunit)
- FOXE1 (forkhead box E1)
- FOXM1 (forkhead box M1)
- FXYD5 (FXYD domain containing ion transport regulator 5)
- FZD7 (frizzled class receptor 7)
- GABPB1 (GA binding protein transcription factor subunit beta 1)
- GAS2 (growth arrest specific 2)
- GBE1 (1,4-alpha-glucan branching enzyme 1)
- GLIPR1 (GLI pathogenesis related 1)
- GSTO1 (glutathione S-transferase omega 1)
- HDGF (heparin binding growth factor)
- HNRNPD (heterogeneous nuclear ribonucleoprotein D)
- HNRNPDL (heterogeneous nuclear ribonucleoprotein D like)
- HOXA10 (homeobox A10)
- HOXA5 (homeobox A5)
- HOXB2 (homeobox B2)
- HOXB6 (homeobox B6)
- HOXB7 (homeobox B7)
- HOXC6 (homeobox C6)
- ID4 (inhibitor of DNA binding 4)
- IGF1 (insulin like growth factor 1)
- IGFBP7 (insulin like growth factor binding protein 7)
- JADE2 (jade family PHD finger 2)
- KEAP1 (kelch like ECH associated protein 1)
- KIF23 (kinesin family member 23)
- KRT14 (keratin 14)
- LOC100129361
- LOC100505650
- LOX (lysyl oxidase)
- MAFF (MAF bZIP transcription factor F)
- MAPK1IP1L (mitogen-activated protein kinase 1 interacting protein 1 like)
- MDK (midkine)
- MET (MET proto-oncogene, receptor tyrosine kinase)
- MLLT11 (MLLT11 transcription factor 7 cofactor)
- MOK (MOK protein kinase)
- MSMB (microseminoprotein beta)
- MYC (MYC proto-oncogene, bHLH transcription factor)
- NBN (nibrin)
- NEDD4 (NEDD4 E3 ubiquitin protein ligase)
- NFKBIA (NFKB inhibitor alpha)
- NRG1 (neuregulin 1)
- NRIP1 (nuclear receptor interacting protein 1)
- NSMAF (neutral sphingomyelinase activation associated factor)
- NUP153 (nucleoporin 153)
- NUP62 (nucleoporin 62)
- OBSL1 (obscurin like cytoskeletal adaptor 1)
- PARP2 (poly(ADP-ribose) polymerase 2)
- PAX2 (paired box 2)
- PAX8 (paired box 8)
- PLAGL1 (PLAG1 like zinc finger 1)
- PLK1 (polo like kinase 1)
- PTPN12 (protein tyrosine phosphatase non-receptor type 12)
- PTPRZ1 (protein tyrosine phosphatase receptor type Z1)
- PUF60 (poly(U) binding splicing factor 60)
- RAD23B (RAD23 nucleotide excision repair protein B)
- RBMX (RNA binding motif protein X-linked)
- RCN1 (reticulocalbin 1)
- SCRN1 (secernin 1)
- SCUBE2 (signal peptide, CUB domain and EGF like domain containing 2)
- SENP6 (SUMO specific peptidase 6)
- SHCBP1 (SHC binding and spindle associated 1)
- SLC12A1 (solute carrier family 12 member 1)
- SLCO1B3 (solute carrier organic anion transporter family member 1B3)
- SNRPE (small nuclear ribonucleoprotein polypeptide E)
- SPC25 (SPC25 component of NDC80 kinetochore complex)
- STAG2 (STAG2 cohesin complex component)
- STAT6 (signal transducer and activator of transcription 6)
- SUV39H1 (SUV39H1 histone lysine methyltransferase)
- SYNCRIP (synaptotagmin binding cytoplasmic RNA interacting protein)
- TFEC (transcription factor EC)
- TGFB1I1 (transforming growth factor beta 1 induced transcript 1)
- TGOLN2 (trans-golgi network protein 2)
- THBS1 (thrombospondin 1)
- TM9SF3 (transmembrane 9 superfamily member 3)
- TNS3 (tensin 3)
- TPBG (trophoblast glycoprotein)
- TUBB (tubulin beta class I)
- UBE2C (ubiquitin conjugating enzyme E2 C)
- UBE2E3 (ubiquitin conjugating enzyme E2 E3)
- USP22 (ubiquitin specific peptidase 22)
- VCAN (versican)
- WEE1 (WEE1 G2 checkpoint kinase)
- WTAP (WT1 associated protein)
- XBP1 (X-box binding protein 1)
- XIST (X inactive specific transcript)
- YWHAE (tyrosine 3-monooxygenase/tryptophan 5-monooxygenase activation protein epsilon)
- ZBTB1 (zinc finger and BTB domain containing 1)
- ZWINT (ZW10 interacting kinetochore protein)
